Set: MAPKAPK5-AS1-ASO_G0234608_AD_01-DEGs
Species: Homo sapiens
Database: Enrichr library FANTOM6 lncRNA KD DEGs
Set type: genes differentially expressed after knockdown, knockout, mutation or overexpression of the named gene
Resource: https://fantom.gsc.riken.jp/6/

Up-regulated or higher (42):
ACKR4, ADGRD1, ANXA3, APOD, ARHGAP8, ARPC1A, CALHM5, CCNG1, CFH, CNNM3, CRIP1, DENND2D, DTX4, FIBIN, FMOD, GBP2, HTRA1, IGFBP5, IGFBP7, LDHA, LINC00968, LRRN3, MED27, OLR1, P3H2,
PLXNB2, PPP1R3B, PRELP, PRR5-ARHGAP8, RFLNB, RHOJ, RNU5E-4P, RPS2P55, SLC16A4, SLC38A4, SLC7A7, STMN2, TGFBI, TP53, TUBB1, ULBP2, VSIR

Down-regulated or lower (44):
- MSH5 (mutS homolog 5)
- SNCAIP (synuclein alpha interacting protein)
- TBP (TATA-box binding protein)
- DTNB (dystrobrevin beta)
- MRPS28 (mitochondrial ribosomal protein S28)
- CEP152 (centrosomal protein 152)
- TUSC3 (tumor suppressor candidate 3)
- NSMCE2 (NSE2 SUMO ligase component of SMC5/6 complex)
- MAPKAPK5-AS1 (MAPKAPK5 antisense RNA 1)
- NID1 (nidogen 1)
- CBFA2T2 (CBFA2/RUNX1 partner transcriptional co-repressor 2)
- KLC1 (kinesin light chain 1)
- PDSS1 (decaprenyl diphosphate synthase subunit 1)
- DENR (density regulated re-initiation and release factor)
- CHMP6 (charged multivesicular body protein 6)
- SLC71A3P (solute carrier family 71 member 3, pseudogene)
- SMIM10 (small integral membrane protein 10)
- GPRASP1 (G protein-coupled receptor associated sorting protein 1)
- PASK (PAS domain containing serine/threonine kinase)
- MED28 (mediator complex subunit 28)
- TSEN54 (tRNA splicing endonuclease subunit 54)
- FMC1-LUC7L2 (FMC1-LUC7L2 readthrough)
- MIR3677HG (MIR3677 and MIR940 host gene)
- CENPW (centromere protein W)
- CHTF18 (chromosome transmission fidelity factor 18)
- MSH5-SAPCD1 (MSH5-SAPCD1 readthrough (NMD candidate))
- CKS1B (CDC28 protein kinase regulatory subunit 1B)
- GPRIN1 (G protein regulated inducer of neurite outgrowth 1)
- CSPP1 (centrosome and spindle pole associated protein 1)
- LUC7L2 (LUC7 like 2, pre-mRNA splicing factor)
- S100PBP (S100P binding protein)
- TSEN2 (tRNA splicing endonuclease subunit 2)
- PHACTR4 (phosphatase and actin regulator 4)
- NPHP1 (nephrocystin 1)
- TYRO3 (TYRO3 protein tyrosine kinase)
- RPS14 (ribosomal protein S14)
- DROSHA (drosha ribonuclease III)
- GLYATL2 (glycine-N-acyltransferase like 2)
- MEGF9 (multiple EGF like domains 9)
- SNX3 (sorting nexin 3)
- ESCO2 (establishment of sister chromatid cohesion N-acetyltransferase 2)
- FGF5 (fibroblast growth factor 5)
- PIBF1 (progesterone immunomodulatory binding factor 1)
- RGS20 (regulator of G protein signaling 20)
